Organism: Homo sapiens
Source: Harmonizome dataset NIBR DRUG-seq U2OS MoA Box Gene Expression Profiles
Set type: drug perturbation
Association: gene-drug perturbation associations by differential expression of gene following drug perturbation
Measurement: gene expression by RNA-seq

Increased expression (11):
GAPDH, PPDPF, RPL31, PRRX2, RHOG, LSM7, CST3, RPS15, COX8A, HSPB1, NSMCE1

Decreased expression (13):
- RPS12 (ribosomal protein S12)
- TVP23C-CDRT4 (TVP23C-CDRT4 readthrough)
- UBE2D1 (ubiquitin conjugating enzyme E2 D1)
- ZMYM4 (zinc finger MYM-type containing 4)
- STARD4 (StAR related lipid transfer domain containing 4)
- RCN1 (reticulocalbin 1)
- NFKBIA (NFKB inhibitor alpha)
- DUSP14 (dual specificity phosphatase 14)
- LPP (LIM domain containing preferred translocation partner in lipoma)
- COQ2 (coenzyme Q2, polyprenyltransferase)
- ATP6AP1 (ATPase H+ transporting accessory protein 1)
- HINT1 (histidine triad nucleotide binding protein 1)
- TMCO1 (transmembrane and coiled-coil domains 1)

Set: AA-56-AB37_10uM
Dose=10uM, Pfi-3, SMARCA2 gene inhibitor; hPB1;Protein Polybromo-1 (PBRM1;SMARCA2/4; BAF180) Inhibitors targeting SMARCA2, SMARCA4, PBRM1 (Novartis, 78243717)
Link: https://pubchem.ncbi.nlm.nih.gov/compound/78243717
